Set: CPC014 HEPG2 6H-ei-263-10.0
Species: Homo sapiens
Database: Enrichr library LINCS L1000 Chem Pert
Set type: genes differentially expressed after treatment with a drug or compound
Resource: https://clue.io/

Up-regulated or higher (104):
- XPNPEP1 (X-prolyl aminopeptidase 1)
- EMC7 (ER membrane protein complex subunit 7)
- ACTB (actin beta)
- EN1 (engrailed homeobox 1)
- CDC20 (cell division cycle 20)
- G3BP1 (G3BP stress granule assembly factor 1)
- ANKRD10 (ankyrin repeat domain 10)
- FRY (FRY microtubule binding protein)
- DLG5 (discs large MAGUK scaffold protein 5)
- CASP6 (caspase 6)
- PRKAR1B (protein kinase cAMP-dependent type I regulatory subunit beta)
- ATAD3A (ATPase family AAA domain containing 3A)
- CHD8 (chromodomain helicase DNA binding protein 8)
- HOMER2 (homer scaffold protein 2)
- ECD (ecdysoneless cell cycle regulator)
- VAPB (VAMP associated protein B and C)
- HTATSF1 (HIV-1 Tat specific factor 1)
- ARMC9 (armadillo repeat containing 9)
- ADAMTS7 (ADAM metallopeptidase with thrombospondin type 1 motif 7)
- GLRA3 (glycine receptor alpha 3)
- HSF1 (heat shock transcription factor 1)
- DDIT4 (DNA damage inducible transcript 4)
- POLR1C (RNA polymerase I and III subunit C)
- ABCA6 (ATP binding cassette subfamily A member 6)
- UTP14A (UTP14A small subunit processome component)
- FGFBP1 (fibroblast growth factor binding protein 1)
- KCNK1 (potassium two pore domain channel subfamily K member 1)
- FGF5 (fibroblast growth factor 5)
- CARMIL1 (capping protein regulator and myosin 1 linker 1)
- SLC35A1 (solute carrier family 35 member A1)
- FMO2 (flavin containing dimethylaniline monoxygenase 2)
- RAC2 (Rac family small GTPase 2)
- PPP2R5B (protein phosphatase 2 regulatory subunit B'beta)
- HNF4G (hepatocyte nuclear factor 4 gamma)
- SYK (spleen associated tyrosine kinase)
- PPP6C (protein phosphatase 6 catalytic subunit)
- LAP3 (leucine aminopeptidase 3)
- FAM120A (family with sequence similarity 120 member A)
- TAF1A (TATA-box binding protein associated factor, RNA polymerase I subunit A)
- HINT1 (histidine triad nucleotide binding protein 1)
- ADCYAP1 (adenylate cyclase activating polypeptide 1)
- FZD8 (frizzled class receptor 8)
- PSMA7 (proteasome 20S subunit alpha 7)
- JPT2 (Jupiter microtubule associated homolog 2)
- GP2 (glycoprotein 2)
- ATP11A (ATPase phospholipid transporting 11A)
- KIF5C (kinesin family member 5C)
- AGO2 (argonaute RISC catalytic component 2)
- PSMB1 (proteasome 20S subunit beta 1)
- AQP1 (aquaporin 1 (Colton blood group))
- SLC25A46 (solute carrier family 25 member 46)
- COL2A1 (collagen type II alpha 1 chain)
- DCT (dopachrome tautomerase)
- ARHGAP35 (Rho GTPase activating protein 35)
- CYP3A7 (cytochrome P450 family 3 subfamily A member 7)
- ARID5B (AT-rich interaction domain 5B)
- GABRA4 (gamma-aminobutyric acid type A receptor subunit alpha4)
- CDKN1C (cyclin dependent kinase inhibitor 1C)
- GPR107 (G protein-coupled receptor 107)
- CCL25 (C-C motif chemokine ligand 25)
- EFHD1 (EF-hand domain family member D1)
- RAD50 (RAD50 double strand break repair protein)
- FOXC2 (forkhead box C2)
- C11orf71 (chromosome 11 open reading frame 71)
- FGF6 (fibroblast growth factor 6)
- C6orf62 (chromosome 6 open reading frame 62)
- CEP104 (centrosomal protein 104)
- EPB41L2 (erythrocyte membrane protein band 4.1 like 2)
- DMXL2 (Dmx like 2)
- FAM13A (family with sequence similarity 13 member A)
- FAIM (Fas apoptotic inhibitory molecule)
- ARG2 (arginase 2)
- ART1 (ADP-ribosyltransferase 1)
- UBQLN2 (ubiquilin 2)
- CPT1A (carnitine palmitoyltransferase 1A)
- EIF4E (eukaryotic translation initiation factor 4E)
- ALDH18A1 (aldehyde dehydrogenase 18 family member A1)
- SH3BP5 (SH3 domain binding protein 5)
- ABCA5 (ATP binding cassette subfamily A member 5)
- GTF2E2 (general transcription factor IIE subunit 2)
- PAN2 (poly(A) specific ribonuclease subunit PAN2)
- CD200 (CD200 molecule)
- AMDHD2 (amidohydrolase domain containing 2)
- PRCP (prolylcarboxypeptidase)
- DKK3 (dickkopf Wnt signaling pathway inhibitor 3)
- SPR (sepiapterin reductase)
- HTRA2 (HtrA serine peptidase 2)
- EDNRB (endothelin receptor type B)
- PWP1 (PWP1 homolog, endonuclein)
- CXCR5 (C-X-C motif chemokine receptor 5)
- AXL (AXL receptor tyrosine kinase)
- CBX3 (chromobox 3)
- PTPRF (protein tyrosine phosphatase receptor type F)
- CCDC59 (coiled-coil domain containing 59)
- CLDN7 (claudin 7)
- PHKB (phosphorylase kinase regulatory subunit beta)
- HDAC6 (histone deacetylase 6)
- CALU (calumenin)
- RAB3GAP2 (RAB3 GTPase activating non-catalytic protein subunit 2)
- ARID1A (AT-rich interaction domain 1A)
- COLEC12 (collectin subfamily member 12)
- FDFT1 (farnesyl-diphosphate farnesyltransferase 1)
- DHRS7 (dehydrogenase/reductase 7)
- ELAC2 (elaC ribonuclease Z 2)

Down-regulated or lower (140):
- CDC16 (cell division cycle 16)
- COX7C (cytochrome c oxidase subunit 7C)
- DPF2 (double PHD fingers 2)
- ALDH9A1 (aldehyde dehydrogenase 9 family member A1)
- HLF (HLF transcription factor, PAR bZIP family member)
- ST3GAL6 (ST3 beta-galactoside alpha-2,3-sialyltransferase 6)
- RFX5 (regulatory factor X5)
- APPBP2 (amyloid beta precursor protein binding protein 2)
- HLTF (helicase like transcription factor)
- WSB2 (WD repeat and SOCS box containing 2)
- TRIM2 (tripartite motif containing 2)
- KAZN (kazrin, periplakin interacting protein)
- RBM15B (RNA binding motif protein 15B)
- OSER1 (oxidative stress responsive serine rich 1)
- IDH3A (isocitrate dehydrogenase (NAD(+)) 3 catalytic subunit alpha)
- PSG3 (pregnancy specific beta-1-glycoprotein 3)
- INF2 (inverted formin 2)
- LMF2 (lipase maturation factor 2)
- TALDO1 (transaldolase 1)
- CHN2 (chimerin 2)
- ACAA2 (acetyl-CoA acyltransferase 2)
- ASB4 (ankyrin repeat and SOCS box containing 4)
- NQO2 (N-ribosyldihydronicotinamide:quinone dehydrogenase 2)
- GRID2 (glutamate ionotropic receptor delta type subunit 2)
- REEP4 (receptor accessory protein 4)
- IDH3G (isocitrate dehydrogenase (NAD(+)) 3 non-catalytic subunit gamma)
- IDUA (alpha-L-iduronidase)
- ALOX5AP (arachidonate 5-lipoxygenase activating protein)
- CAD (carbamoyl-phosphate synthetase 2, aspartate transcarbamylase, and dihydroorotase)
- DECR2 (2,4-dienoyl-CoA reductase 2)
- THRA (thyroid hormone receptor alpha)
- ZNF783 (zinc finger protein 783)
- INO80B (INO80 complex subunit B)
- HEG1 (heart development protein with EGF like domains 1)
- NPBWR2 (neuropeptides B and W receptor 2)
- CRYBB1 (crystallin beta B1)
- ARHGAP19 (Rho GTPase activating protein 19)
- CDHR1 (cadherin related family member 1)
- RPL18 (ribosomal protein L18)
- ARPC2 (actin related protein 2/3 complex subunit 2)
- NUBP2 (NUBP iron-sulfur cluster assembly factor 2, cytosolic)
- IGF2R (insulin like growth factor 2 receptor)
- RPL39L (ribosomal protein L39 like)
- TANC2 (tetratricopeptide repeat, ankyrin repeat and coiled-coil containing 2)
- COPB2 (coat protein complex I subunit beta 2)
- DAPK1 (death associated protein kinase 1)
- P2RY2 (purinergic receptor P2Y2)
- ZNHIT2 (zinc finger HIT-type containing 2)
- ARHGAP28 (Rho GTPase activating protein 28)
- ZNHIT3 (zinc finger HIT-type containing 3)
- GID8 (GID complex subunit 8 homolog)
- MELK (maternal embryonic leucine zipper kinase)
- CTBS (chitobiase)
- EPS8 (EGFR pathway substrate 8, signaling adaptor)
- OR7C1 (olfactory receptor family 7 subfamily C member 1)
- ARHGAP25 (Rho GTPase activating protein 25)
- MAPKAPK5-AS1 (MAPKAPK5 antisense RNA 1)
- BICD2 (BICD cargo adaptor 2)
- CPA2 (carboxypeptidase A2)
- DHRS2 (dehydrogenase/reductase 2)
- COPS7B (COP9 signalosome subunit 7B)
- ENPP1 (ectonucleotide pyrophosphatase/phosphodiesterase 1)
- PPP1R14B (protein phosphatase 1 regulatory inhibitor subunit 14B)
- CRISP3 (cysteine rich secretory protein 3)
- EFNB1 (ephrin B1)
- ANKRD12 (ankyrin repeat domain 12)
- SUGCT (succinyl-CoA:glutarate-CoA transferase)
- ARID3B (AT-rich interaction domain 3B)
- ZSCAN12 (zinc finger and SCAN domain containing 12)
- PKLR (pyruvate kinase L/R)
- CWH43 (cell wall biogenesis 43 C-terminal homolog)
- GABRR2 (gamma-aminobutyric acid type A receptor subunit rho2)
- EDA2R (ectodysplasin A2 receptor)
- CHST5 (carbohydrate sulfotransferase 5)
- CYLC1 (cylicin 1)
- RREB1 (ras responsive element binding protein 1)
- DNAH3 (dynein axonemal heavy chain 3)
- EPAS1 (endothelial PAS domain protein 1)
- RPA1 (replication protein A1)
- HEPH (hephaestin)
- MAGOHB (mago homolog B, exon junction complex subunit)
- PDLIM1 (PDZ and LIM domain 1)
- RETREG2 (reticulophagy regulator family member 2)
- CHIC2 (cysteine rich hydrophobic domain 2)
- TLR4 (toll like receptor 4)
- DCAF6 (DDB1 and CUL4 associated factor 6)
- HOXD10 (homeobox D10)
- ATP6V0A1 (ATPase H+ transporting V0 subunit a1)
- KAZALD1 (Kazal type serine peptidase inhibitor domain 1)
- HSPH1 (heat shock protein family H (Hsp110) member 1)
- RNF34 (ring finger protein 34)
- CRK (CRK proto-oncogene, adaptor protein)
- EZR (ezrin)
- FZD9 (frizzled class receptor 9)
- ASB8 (ankyrin repeat and SOCS box containing 8)
- NMT1 (N-myristoyltransferase 1)
- NPEPL1 (aminopeptidase like 1)
- NTRK2 (neurotrophic receptor tyrosine kinase 2)
- ITGB3 (integrin subunit beta 3)
- IL16 (interleukin 16)
- CRY2 (cryptochrome circadian regulator 2)
- ZNF79 (zinc finger protein 79)
- IMPG1 (interphotoreceptor matrix proteoglycan 1)
- ATP6V0E1 (ATPase H+ transporting V0 subunit e1)
- ANK2 (ankyrin 2)
- PMP22 (peripheral myelin protein 22)
- ING1 (inhibitor of growth family member 1)
- CDC14B (cell division cycle 14B)
- PPP2R5D (protein phosphatase 2 regulatory subunit B'delta)
- HUS1 (HUS1 checkpoint clamp component)
- ADRA1A (adrenoceptor alpha 1A)
- PMPCA (peptidase, mitochondrial processing subunit alpha)
- JMJD7 (jumonji domain containing 7)
- PNLIPRP2 (pancreatic lipase related protein 2 (gene/pseudogene))
- ASAP3 (ArfGAP with SH3 domain, ankyrin repeat and PH domain 3)
- XK (X-linked Kx blood group antigen, Kell and VPS13A binding protein)
- BBLN (bublin coiled coil protein)
- ZNHIT6 (zinc finger HIT-type containing 6)
- CTSE (cathepsin E)
- ABCC5 (ATP binding cassette subfamily C member 5)
- FAM234B (family with sequence similarity 234 member B)
- ZNF787 (zinc finger protein 787)
- ENOPH1 (enolase-phosphatase 1)
- WNT7A (Wnt family member 7A)
- ZYX (zyxin)
- IKBKE (inhibitor of nuclear factor kappa B kinase subunit epsilon)
- CHEK2 (checkpoint kinase 2)
- FKBP1A (FKBP prolyl isomerase 1A)
- CLN3 (CLN3 lysosomal/endosomal transmembrane protein, battenin)
- CTSD (cathepsin D)
- CYP2E1 (cytochrome P450 family 2 subfamily E member 1)
- NR2F6 (nuclear receptor subfamily 2 group F member 6)
- AAGAB (alpha and gamma adaptin binding protein)
- TNK2 (tyrosine kinase non receptor 2)
- CD163 (CD163 molecule)
- PWP1 (PWP1 homolog, endonuclein)
- PREPL (prolyl endopeptidase like)
- EHD2 (EH domain containing 2)
- P2RY14 (purinergic receptor P2Y14)
- ABCE1 (ATP binding cassette subfamily E member 1)
